Organism: Homo sapiens
Source: Harmonizome dataset LINCS L1000 CMAP Signatures of Differentially Expressed Genes for Small Molecules
Set type: small molecule perturbation
Association: gene-small molecule associations by differential expression of gene following small molecule perturbation
Measurement: gene expression by L1000 assay

Increased expression (40):
1060P11.3, BMP4, CHST15, COCH, CYP1B1, DHRS7, EIF5A, ENC1, GPM6B, HLA-DQA1, HSPA1A, HSPH1, ID3, KLK11, LCP1, LTF, LYN, MAN1A1, MMD, NELL2, NIBAN1, NPY, NPY1R, OLFM4, PHLDA1,
PLIN2, PPP1R16B, RARRES2, RPL39L, SLC25A14, STEAP1, TFPI2, TGFBI, TIPARP, TMEM100, TSPYL5, UPP1, VIM, XIST, ZBTB18

Decreased expression (31):
- SLC1A1 (solute carrier family 1 member 1)
- LGALS2 (galectin 2)
- YWHAE (tyrosine 3-monooxygenase/tryptophan 5-monooxygenase activation protein epsilon)
- PCLAF (PCNA clamp associated factor)
- PODXL (podocalyxin like)
- AGR2 (anterior gradient 2, protein disulphide isomerase family member)
- SCARB2 (scavenger receptor class B member 2)
- DDX3Y (DEAD-box helicase 3 Y-linked)
- LTBP1 (latent transforming growth factor beta binding protein 1)
- FXYD3 (FXYD domain containing ion transport regulator 3)
- PFN2 (profilin 2)
- PDGFA (platelet derived growth factor subunit A)
- CLIC4 (CLIC family member 4)
- DHRS2 (dehydrogenase/reductase 2)
- RPS4Y1 (ribosomal protein S4 Y-linked 1)
- TPM4 (tropomyosin 4)
- CXCL9 (C-X-C motif chemokine ligand 9)
- TFF3 (trefoil factor 3)
- GPRC5A (G protein-coupled receptor class C group 5 member A)
- CCND1 (cyclin D1)
- POSTN (periostin)
- RGS1 (regulator of G protein signaling 1)
- EIF4G1 (eukaryotic translation initiation factor 4 gamma 1)
- PAM (peptidylglycine alpha-amidating monooxygenase)
- MEIS1 (Meis homeobox 1)
- ANK3 (ankyrin 3)
- SLC39A6 (solute carrier family 39 member 6)
- S100A2 (S100 calcium binding protein A2)
- SELENOP (selenoprotein P)
- S100A14 (S100 calcium binding protein A14)
- DSP (desmoplakin)

Gene set: BRD-K25144184_-666_MCF7_6.0_h_10.0_um
